# Increased/decreased proliferation in A549-deltaSTAT1-SunTag, Doxycycline 5.0 µg/mL

Organism: Homo sapiens
Source: BioGRID ORCS
Library: Modified Calabrese Library (414 interferon-stimulated genes) (Danziger, 2021) (CRISPRa, activation, dCas9-SunTag-P2A-HygR)
Format: Pool, positive and negative selection
Genes scored: 414
Analysis: MAGeCK-MLE
Hit criterion: Score.1 (Beta Score) < 0.0 AND Score.2 (p-Value) < 0.018 OR Score.1 (Beta Score) > 0.0 AND Score.2 (p-Value) < 0.018
Study: Danziger O (2022), PMID 35421191

A doxycline-inducible CRISPRa activation screen focused on 414 interferon-stimulated genes was performed to identify antiproliferative and proproliferative (proapoptotic) genes in  STAT1 knockout A549-deltaSTAT1-SunTag lung cancer cells. The A549-deltaSTAT1-SunTag cell line has STAT1 knocked out and therefore has a defective interferon (IFN) response.

Hits (79):
- TNFRSF10A (TNF receptor superfamily member 10a): Beta Score -1.13
- APOBEC3A (apolipoprotein B mRNA editing enzyme catalytic subunit 3A): Beta Score -0.693
- MT1H (metallothionein 1H): Beta Score -0.598
- ANXA2R (annexin A2 receptor): Beta Score -0.561
- PPM1K (protein phosphatase, Mg2+/Mn2+ dependent 1K): Beta Score -0.506
- TIMP1 (TIMP metallopeptidase inhibitor 1): Beta Score -0.492
- CMTR1 (cap methyltransferase 1): Beta Score -0.485
- ARG2 (arginase 2): Beta Score -0.484
- NUP50 (nucleoporin 50): Beta Score -0.463
- AMPH (amphiphysin): Beta Score -0.453
- RNF213 (ring finger protein 213): Beta Score -0.439
- VMP1 (vacuole membrane protein 1): Beta Score -0.431
- SLC15A3 (solute carrier family 15 member 3): Beta Score -0.426
- CDKN1A (cyclin dependent kinase inhibitor 1A): Beta Score -0.424
- PSMB9 (proteasome 20S subunit beta 9): Beta Score -0.421
- RIMKLB (ribosomal modification protein rimK like family member B): Beta Score -0.419
- SPATS2L (spermatogenesis associated serine rich 2 like): Beta Score -0.407
- PI4K2B (phosphatidylinositol 4-kinase type 2 beta): Beta Score -0.405
- CYTH1 (cytohesin 1): Beta Score -0.403
- PLIN2 (perilipin 2): Beta Score -0.399
- GIMAP2 (GTPase, IMAP family member 2): Beta Score -0.398
- TRIM14 (tripartite motif containing 14): Beta Score -0.387
- TRIM21 (tripartite motif containing 21): Beta Score -0.374
- TRIM38 (tripartite motif containing 38): Beta Score -0.371
- PARP14 (poly(ADP-ribose) polymerase family member 14): Beta Score -0.368
- CHMP5 (charged multivesicular body protein 5): Beta Score -0.364
- ATP10A (ATPase phospholipid transporting 10A (putative)): Beta Score -0.363
- DUSP5 (dual specificity phosphatase 5): Beta Score -0.363
- YLPM1 (YLP motif containing 1): Beta Score -0.36
- TXNIP (thioredoxin interacting protein): Beta Score -0.359
- UNC93B1 (unc-93B1 regulator of TLR signaling): Beta Score -0.351
- FNDC3B (fibronectin type III domain containing 3B): Beta Score -0.35
- FZD5 (frizzled class receptor 5): Beta Score -0.346
- SLC1A1 (solute carrier family 1 member 1): Beta Score -0.346
- IFIT2 (interferon induced protein with tetratricopeptide repeats 2): Beta Score -0.331
- PXK (PX domain containing serine/threonine kinase like): Beta Score -0.329
- PSMF1 (proteasome inhibitor subunit 1): Beta Score -0.317
- APOL1 (apolipoprotein L1): Beta Score -0.306
- LAMP3 (lysosome associated membrane protein 3): Beta Score -0.305
- SERPINB9 (serpin family B member 9): Beta Score -0.305
- TOR1B (torsin family 1 member B): Beta Score -0.304
- BLVRA (biliverdin reductase A): Beta Score -0.301
- OPTN (optineurin): Beta Score -0.3
- ULK4 (unc-51 like kinase 4): Beta Score -0.293
- DCP1A (decapping mRNA 1A): Beta Score -0.287
- PARP9 (poly(ADP-ribose) polymerase family member 9): Beta Score -0.286
- ABTB2 (ankyrin repeat and BTB domain containing 2): Beta Score -0.284
- CASP7 (caspase 7): Beta Score -0.283
- GBP5 (guanylate binding protein 5): Beta Score -0.277
- TNFAIP3 (TNF alpha induced protein 3): Beta Score -0.275
- ADM (adrenomedullin): Beta Score -0.275
- NT5C3A (5'-nucleotidase, cytosolic IIIA): Beta Score -0.275
- SAMHD1 (SAM and HD domain containing deoxynucleoside triphosphate triphosphohydrolase 1): Beta Score -0.267
- LGALS9 (galectin 9): Beta Score -0.26
- OAS2 (2'-5'-oligoadenylate synthetase 2): Beta Score -0.258
- SAMD4A (sterile alpha motif domain containing 4A): Beta Score -0.257
- TLK2 (tousled like kinase 2): Beta Score -0.257
- KIAA0040 (KIAA0040): Beta Score -0.256
- SCARB2 (scavenger receptor class B member 2): Beta Score -0.249
- VAMP5 (vesicle associated membrane protein 5): Beta Score -0.249
- CYP1B1 (cytochrome P450 family 1 subfamily B member 1): Beta Score -0.248
- DYNLT1 (dynein light chain Tctex-type 1): Beta Score -0.243
- LIPA (lipase A, lysosomal acid type): Beta Score -0.238
- ACSL1 (acyl-CoA synthetase long chain family member 1): Beta Score -0.237
- NDC80 (NDC80 kinetochore complex component): Beta Score -0.235
- JAK2 (Janus kinase 2): Beta Score -0.234
- APOL3 (apolipoprotein L3): Beta Score -0.231
- TYMP (thymidine phosphorylase): Beta Score -0.227
- DEFB1 (defensin beta 1): Beta Score -0.227
- SIRPA (signal regulatory protein alpha): Beta Score -0.226
- PMAIP1 (phorbol-12-myristate-13-acetate-induced protein 1): Beta Score -0.224
- MAP3K14 (mitogen-activated protein kinase kinase kinase 14): Beta Score -0.224
- CES1 (carboxylesterase 1): Beta Score -0.224
- ADPRS (ADP-ribosylserine hydrolase): Beta Score -0.22
- ARHGEF3 (Rho guanine nucleotide exchange factor 3): Beta Score -0.217
- UBE2L6 (ubiquitin conjugating enzyme E2 L6): Beta Score -0.212
- TRIM56 (tripartite motif containing 56): Beta Score 0.552
- GDF15 (growth differentiation factor 15): Beta Score 0.616
- CD9 (CD9 molecule): Beta Score 0.667

Cells: A549-deltaSTAT1-SunTag (Lung Cancer Cell Line)
Setup: Drug Exposure, 72 Hours, Doxycycline 5.0 µg/mL
Phenotype: cell proliferation
